Organism: Homo sapiens
Source: Harmonizome dataset Carcinogenome Chemical Perturbation Carcinogenicity Signatures
Set type: small molecule perturbation
Association: gene-small molecule perturbation associations by differential expression of gene following small molecule perturbation
Measurement: gene expression by L1000 assay

Increased expression (25):
- C2CD2 (C2 calcium dependent domain containing 2)
- PNKP (polynucleotide kinase 3'-phosphatase)
- PEX11A (peroxisomal biogenesis factor 11 alpha)
- SSBP2 (single stranded DNA binding protein 2)
- MYLK (myosin light chain kinase)
- CLPX (caseinolytic mitochondrial matrix peptidase chaperone subunit X)
- IKBKE (inhibitor of nuclear factor kappa B kinase subunit epsilon)
- GPER1 (G protein-coupled estrogen receptor 1)
- HLA-DRA (major histocompatibility complex, class II, DR alpha)
- SQOR (sulfide quinone oxidoreductase)
- IDE (insulin degrading enzyme)
- ADGRE5 (adhesion G protein-coupled receptor E5)
- E2F2 (E2F transcription factor 2)
- HDGFL3 (HDGF like 3)
- MCUR1 (mitochondrial calcium uniporter regulator 1)
- CHN1 (chimerin 1)
- NOSIP (nitric oxide synthase interacting protein)
- PPARG (peroxisome proliferator activated receptor gamma)
- RPP38 (ribonuclease P/MRP subunit p38)
- DDX42 (DEAD-box helicase 42)
- P4HTM (prolyl 4-hydroxylase, transmembrane)
- NOTCH1 (notch receptor 1)
- HEBP1 (heme binding protein 1)
- BCKDHA (branched chain keto acid dehydrogenase E1 subunit alpha)
- FOXD1 (forkhead box D1)

Decreased expression (21):
MAPK13, PKIG, SLC7A5, CCNB2, KDM3A, CNDP2, CDC20, ELAC2, LDHD, LSM5, CCP110, DHRS7, PCNA, EXT1, WDR7, STAT1, MYBL2, PLK1, MOB3B, ALAS2, ZDHHC4

Set: CRCGN013_HEPG2_24H:K20
phenobarbital, sodium 20.0 um perturbation at 24 h in HEPG2 (Carcinogenome)
